CPC006 HA1E 6H-BRD-K90999434-10.0
Homo sapiens, Enrichr library LINCS L1000 Chem Pert

Set type: genes differentially expressed after treatment with a drug or compound
Resource: https://clue.io/

Up-regulated or higher (70):
- EPS8L1 (EPS8 signaling adaptor L1)
- SMC1A (structural maintenance of chromosomes 1A)
- CDC42EP1 (CDC42 effector protein 1)
- RIMS2 (regulating synaptic membrane exocytosis 2)
- DHRS12 (dehydrogenase/reductase 12)
- CAPN10 (calpain 10)
- SIGLEC8 (sialic acid binding Ig like lectin 8)
- ADH5 (alcohol dehydrogenase 5 (class III), chi polypeptide)
- SPICE1 (spindle and centriole associated protein 1)
- CEP76 (centrosomal protein 76)
- CDC45 (cell division cycle 45)
- ABHD2 (abhydrolase domain containing 2, acylglycerol lipase)
- GPER1 (G protein-coupled estrogen receptor 1)
- PLCE1 (phospholipase C epsilon 1)
- PLS1 (plastin 1)
- ESR1 (estrogen receptor 1)
- AMACR (alpha-methylacyl-CoA racemase)
- ALG8 (ALG8 alpha-1,3-glucosyltransferase)
- KPNB1 (karyopherin subunit beta 1)
- DSP (desmoplakin)
- ZNF365 (zinc finger protein 365)
- BATF (basic leucine zipper ATF-like transcription factor)
- PAX4 (paired box 4)
- PRPF18 (pre-mRNA processing factor 18)
- ZNF787 (zinc finger protein 787)
- EPHA3 (EPH receptor A3)
- FLJ42627 (uncharacterized LOC645644)
- KAZN (kazrin, periplakin interacting protein)
- ANAPC5 (anaphase promoting complex subunit 5)
- CRH (corticotropin releasing hormone)
- STUM (stum, mechanosensory transduction mediator homolog)
- RFX1 (regulatory factor X1)
- BIRC2 (baculoviral IAP repeat containing 2)
- CCDC144A (coiled-coil domain containing 144A)
- KPNA6 (karyopherin subunit alpha 6)
- CACNA1G (calcium voltage-gated channel subunit alpha1 G)
- NQO2 (N-ribosyldihydronicotinamide:quinone dehydrogenase 2)
- LARP1 (La ribonucleoprotein 1, translational regulator)
- GYS1 (glycogen synthase 1)
- CRELD2 (CRELD disulfide isomerase 2)
- CACNA1F (calcium voltage-gated channel subunit alpha1 F)
- KCNJ5 (potassium inwardly rectifying channel subfamily J member 5)
- ADAMTS7 (ADAM metallopeptidase with thrombospondin type 1 motif 7)
- CPD (carboxypeptidase D)
- ZNF79 (zinc finger protein 79)
- C1QA (complement C1q A chain)
- ITGA7 (integrin subunit alpha 7)
- AASS (aminoadipate-semialdehyde synthase)
- PLXNA1 (plexin A1)
- COL1A1 (collagen type I alpha 1 chain)
- DSG2 (desmoglein 2)
- DPT (dermatopontin)
- CCR9 (C-C motif chemokine receptor 9)
- PTK2B (protein tyrosine kinase 2 beta)
- LDLR (low density lipoprotein receptor)
- ZNHIT3 (zinc finger HIT-type containing 3)
- GRN (granulin precursor)
- RPL18 (ribosomal protein L18)
- ELK4 (ETS transcription factor ELK4)
- CHKB (choline kinase beta)
- DST (dystonin)
- AMZ2 (archaelysin family metallopeptidase 2)
- PTPRA (protein tyrosine phosphatase receptor type A)
- CALU (calumenin)
- FBXO11 (F-box protein 11)
- EDA2R (ectodysplasin A2 receptor)
- FOXN3 (forkhead box N3)
- ZNHIT6 (zinc finger HIT-type containing 6)
- NOTCH1 (notch receptor 1)
- ZNF783 (zinc finger protein 783)

Down-regulated or lower (32):
- ACKR4 (atypical chemokine receptor 4)
- ARFIP1 (ARF interacting protein 1)
- ASS1 (argininosuccinate synthase 1)
- ATP2B1 (ATPase plasma membrane Ca2+ transporting 1)
- BABAM2 (BRISC and BRCA1 A complex member 2)
- BBIP1 (BBSome interacting protein 1)
- CCDC88A (coiled-coil and HOOK domain protein 88A)
- CCL17 (C-C motif chemokine ligand 17)
- CDK13 (cyclin dependent kinase 13)
- COBLL1 (cordon-bleu WH2 repeat protein like 1)
- CXCR1 (C-X-C motif chemokine receptor 1)
- CXCR3 (C-X-C motif chemokine receptor 3)
- CYB561 (cytochrome b561)
- CYP4B1 (cytochrome P450 family 4 subfamily B member 1)
- DRAM1 (DNA damage regulated autophagy modulator 1)
- EED (embryonic ectoderm development)
- GP2 (glycoprotein 2)
- HPCAL4 (hippocalcin like 4)
- HTR2C (5-hydroxytryptamine receptor 2C)
- HUNK (hormonally up-regulated Neu-associated kinase)
- LPGAT1 (lysophosphatidylglycerol acyltransferase 1)
- NALF2 (NALCN channel auxiliary factor 2)
- PTPN1 (protein tyrosine phosphatase non-receptor type 1)
- RGS2 (regulator of G protein signaling 2)
- SLC37A4 (solute carrier family 37 member 4)
- TALDO1 (transaldolase 1)
- TANC2 (tetratricopeptide repeat, ankyrin repeat and coiled-coil containing 2)
- TNIP1 (TNFAIP3 interacting protein 1)
- URI1 (URI1 prefoldin like chaperone)
- ZNF821 (zinc finger protein 821)
- ZNF83 (zinc finger protein 83)
- ZNF862 (zinc finger protein 862)
